Gene set: Lalistat1
Species: Homo sapiens
Database: Enrichr library Proteomics Drug Atlas 2023
Set type: proteins whose abundance changes after treatment with a compound
Resource: https://www.nature.com/articles/s41587-022-01539-0

Up-regulated or higher (147):
- TSNARE1 (t-SNARE domain containing 1)
- TRIM2 (tripartite motif containing 2)
- GUCD1 (guanylyl cyclase domain containing 1)
- MICA (MHC class I polypeptide-related sequence A)
- KIZ (kizuna centrosomal protein)
- ESYT2 (extended synaptotagmin 2)
- INAVA (innate immunity activator)
- SIPA1L2 (signal induced proliferation associated 1 like 2)
- EVL (Enah/Vasp-like)
- MID2 (midline 2)
- TNFAIP3 (TNF alpha induced protein 3)
- TXNRD1 (thioredoxin reductase 1)
- APOE (apolipoprotein E)
- MMAB (metabolism of cobalamin associated B)
- TSPAN3 (tetraspanin 3)
- ACAT2 (acetyl-CoA acetyltransferase 2)
- MICB (MHC class I polypeptide-related sequence B)
- CYP51A1 (cytochrome P450 family 51 subfamily A member 1)
- SREBF2 (sterol regulatory element binding transcription factor 2)
- SNRPF (small nuclear ribonucleoprotein polypeptide F)
- ALPK3 (alpha kinase 3)
- TNFRSF10D (TNF receptor superfamily member 10d)
- NSDHL (NAD(P) dependent 3-beta-hydroxysteroid dehydrogenase NSDHL)
- NOP16 (NOP16 nucleolar protein)
- MTHFR (methylenetetrahydrofolate reductase)
- SLC49A4 (solute carrier family 49 member 4)
- IL13RA1 (interleukin 13 receptor subunit alpha 1)
- ALDOC (aldolase, fructose-bisphosphate C)
- MTMR8 (myotubularin related protein 8)
- PLCB1 (phospholipase C beta 1)
- PANK3 (pantothenate kinase 3)
- LAPTM4A (lysosomal protein transmembrane 4 alpha)
- DHCR24 (24-dehydrocholesterol reductase)
- LRP8 (LDL receptor related protein 8)
- MATR3 (matrin 3)
- NDFIP1 (Nedd4 family interacting protein 1)
- ZXDC (ZXD family zinc finger C)
- CRELD1 (CRELD disulfide isomerase 1)
- NAV3 (neuron navigator 3)
- TMEM59 (transmembrane protein 59)
- PIP5K1A (phosphatidylinositol-4-phosphate 5-kinase type 1 alpha)
- PRXL2A (peroxiredoxin like 2A)
- GPANK1 (G-patch domain and ankyrin repeats 1)
- FADS1 (fatty acid desaturase 1)
- PLK4 (polo like kinase 4)
- NDFIP2 (Nedd4 family interacting protein 2)
- ZNF552 (zinc finger protein 552)
- SLC7A11 (solute carrier family 7 member 11)
- PLEKHA3 (pleckstrin homology domain containing A3)
- TYMP (thymidine phosphorylase)
- ZDHHC12 (zDHHC palmitoyltransferase 12)
- TBC1D7 (TBC1 domain family member 7)
- IFI30 (IFI30 lysosomal thiol reductase)
- NLRC3 (NLR family CARD domain containing 3)
- CYP4F11 (cytochrome P450 family 4 subfamily F member 11)
- SGTB (small glutamine rich tetratricopeptide repeat co-chaperone beta)
- ACSS2 (acyl-CoA synthetase short chain family member 2)
- SNTB1 (syntrophin beta 1)
- UBL7 (ubiquitin like 7)
- TNFSF9 (TNF superfamily member 9)
- VCF1 (VCP nuclear cofactor family member 1)
- ZNF317 (zinc finger protein 317)
- SLC1A3 (solute carrier family 1 member 3)
- LSS (lanosterol synthase)
- IDI1 (isopentenyl-diphosphate delta isomerase 1)
- ZNF302 (zinc finger protein 302)
- SENP7 (SUMO specific peptidase 7)
- ACLY (ATP citrate lyase)
- DNASE1L1 (deoxyribonuclease 1 like 1)
- HMGCR (3-hydroxy-3-methylglutaryl-CoA reductase)
- ZNF729 (zinc finger protein 729)
- MRPL50 (mitochondrial ribosomal protein L50)
- FGFR4 (fibroblast growth factor receptor 4)
- FGFBP1 (fibroblast growth factor binding protein 1)
- TSLIG1 (tRNA splicing ligase complex subunit 1)
- PCYT2 (phosphate cytidylyltransferase 2, ethanolamine)
- PCSK9 (proprotein convertase subtilisin/kexin type 9)
- FDPS (farnesyl diphosphate synthase)
- ZKSCAN2 (zinc finger with KRAB and SCAN domains 2)
- BFAR (bifunctional apoptosis regulator)
- ONECUT3 (one cut homeobox 3)
- TXNDC11 (thioredoxin domain containing 11)
- TMCC1 (transmembrane and coiled-coil domain family 1)
- BCL9 (BCL9 transcription coactivator)
- GTF2IRD1 (GTF2I repeat domain containing 1)
- CC2D2A (coiled-coil and C2 domain containing 2A)
- SARAF (store-operated calcium entry associated regulatory factor)
- DCBLD1 (discoidin, CUB and LCCL domain containing 1)
- ZNF76 (zinc finger protein 76)
- JDP2 (Jun dimerization protein 2)
- RNF149 (ring finger protein 149)
- SCD (stearoyl-CoA desaturase)
- SAMD12 (sterile alpha motif domain containing 12)
- UNC13C (unc-13 homolog C)
- MCPH1 (microcephalin 1)
- CABLES1 (Cdk5 and Abl enzyme substrate 1)
- FDFT1 (farnesyl-diphosphate farnesyltransferase 1)
- ABHD3 (abhydrolase domain containing 3, phospholipase)
- ABHD4 (abhydrolase domain containing 4, N-acyl phospholipase B)
- MSANTD4 (Myb/SANT DNA binding domain containing 4 with coiled-coils)
- NFE2L2 (NFE2 like bZIP transcription factor 2)
- PSEN2 (presenilin 2)
- MVD (mevalonate diphosphate decarboxylase)
- RTN4R (reticulon 4 receptor)
- ZNF564 (zinc finger protein 564)
- UXT (ubiquitously expressed prefoldin like chaperone)
- HSD17B7 (hydroxysteroid 17-beta dehydrogenase 7)
- B3GALNT2 (beta-1,3-N-acetylgalactosaminyltransferase 2)
- DNAH12 (dynein axonemal heavy chain 12)
- FBRSL1 (fibrosin like 1)
- NDOR1 (NADPH dependent diflavin oxidoreductase 1)
- PFKFB4 (6-phosphofructo-2-kinase/fructose-2,6-biphosphatase 4)
- NEBL (nebulette)
- QTMAN (queuosine-tRNA mannosyltransferase)
- MSANTD2 (Myb/SANT DNA binding domain containing 2)
- APOB (apolipoprotein B)
- NCOA4 (nuclear receptor coactivator 4)
- ASTE1 (asteroid structure-specific endonuclease 1)
- FKBPL (FKBP prolyl isomerase like)
- ARHGAP23 (Rho GTPase activating protein 23)
- ERG28 (ergosterol biosynthesis 28 homolog)
- HMGCS1 (3-hydroxy-3-methylglutaryl-CoA synthase 1)
- LDLR (low density lipoprotein receptor)
- PON3 (paraoxonase 3)
- MSMO1 (methylsterol monooxygenase 1)
- ZBTB44 (zinc finger and BTB domain containing 44)
- H3C1 (H3 clustered histone 1)
- RNF167 (ring finger protein 167)
- PUM2 (pumilio RNA binding family member 2)
- TM7SF2 (transmembrane 7 superfamily member 2)
- PLCD1 (phospholipase C delta 1)
- WBP2 (WW domain binding protein 2)
- NPC1 (NPC intracellular cholesterol transporter 1)
- TGFB1I1 (transforming growth factor beta 1 induced transcript 1)
- MVK (mevalonate kinase)
- SQLE (squalene epoxidase)
- AZGP1 (alpha-2-glycoprotein 1, zinc-binding)
- DHCR7 (7-dehydrocholesterol reductase)
- NEU1 (neuraminidase 1)
- GNE (glucosamine (UDP-N-acetyl)-2-epimerase/N-acetylmannosamine kinase)
- KDM4D (lysine demethylase 4D)
- SC5D (sterol-C5-desaturase)
- ZNF485 (zinc finger protein 485)
- SLC29A2 (solute carrier family 29 member 2)
- PLXND1 (plexin D1)
- HMOX1 (heme oxygenase 1)
- HOMEZ (homeobox and leucine zipper encoding)

Down-regulated or lower (143):
- CPEB2 (cytoplasmic polyadenylation element binding protein 2)
- FBXO41 (F-box protein 41)
- BBS7 (Bardet-Biedl syndrome 7)
- EIF1AX (eukaryotic translation initiation factor 1A X-linked)
- EWSR1 (EWS RNA binding protein 1)
- GPD1 (glycerol-3-phosphate dehydrogenase 1)
- FUCA1 (alpha-L-fucosidase 1)
- NCBP2 (nuclear cap binding protein subunit 2)
- RNF166 (ring finger protein 166)
- KCTD1 (potassium channel tetramerization domain containing 1)
- CEP63 (centrosomal protein 63)
- TUBD1 (tubulin delta 1)
- TCP11L2 (t-complex 11 like 2)
- SNX15 (sorting nexin 15)
- MED28 (mediator complex subunit 28)
- IQCJ-SCHIP1 (IQCJ-SCHIP1 readthrough)
- ASB13 (ankyrin repeat and SOCS box containing 13)
- HS6ST1 (heparan sulfate 6-O-sulfotransferase 1)
- DDTL (D-dopachrome tautomerase like)
- PPP1R11 (protein phosphatase 1 regulatory inhibitor subunit 11)
- FRY (FRY microtubule binding protein)
- PLEKHA8 (pleckstrin homology domain containing A8)
- TBX3 (T-box transcription factor 3)
- PRSS12 (serine protease 12)
- ISG20 (interferon stimulated exonuclease gene 20)
- WIZ (WIZ zinc finger)
- NDEL1 (nudE neurodevelopment protein 1 like 1)
- PHYH (phytanoyl-CoA 2-hydroxylase)
- MIB2 (MIB E3 ubiquitin protein ligase 2)
- CCDC9B (coiled-coil domain containing 9B)
- MYH13 (myosin heavy chain 13)
- SOCS2 (suppressor of cytokine signaling 2)
- PARD6G (par-6 family cell polarity regulator gamma)
- CCSER2 (coiled-coil serine rich protein 2)
- ZDHHC3 (zDHHC palmitoyltransferase 3)
- SRD5A3 (steroid 5 alpha-reductase 3)
- ZNF623 (zinc finger protein 623)
- SYTL2 (synaptotagmin like 2)
- HSD11B2 (hydroxysteroid 11-beta dehydrogenase 2)
- CGRRF1 (cell growth regulator with ring finger domain 1)
- PLEKHN1 (pleckstrin homology domain containing N1)
- MEX3A (mex-3 RNA binding family member A)
- LIPH (lipase H)
- ZC3HAV1 (zinc finger CCCH-type containing, antiviral 1)
- CLASP2 (cytoplasmic linker associated protein 2)
- WDR5B (WD repeat domain 5B)
- CPA4 (carboxypeptidase A4)
- ZFP1 (ZFP1 zinc finger protein)
- SH3BP5L (SH3 binding domain protein 5 like)
- MAGEA12 (MAGE family member A12)
- DXO (decapping exoribonuclease)
- KPNA5 (karyopherin subunit alpha 5)
- TEAD2 (TEA domain transcription factor 2)
- TSC22D2 (TSC22 domain family member 2)
- KLHL42 (kelch like family member 42)
- PEF1 (penta-EF-hand domain containing 1)
- GGACT (gamma-glutamylamine cyclotransferase)
- PAQR7 (progestin and adipoQ receptor family member 7)
- MARCKS (myristoylated alanine rich protein kinase C substrate)
- PPP1R2 (protein phosphatase 1 regulatory inhibitor subunit 2)
- ADIPOR1 (adiponectin receptor 1)
- CPPED1 (calcineurin like phosphoesterase domain containing 1)
- ARL14EPL (ARF like GTPase 14 effector protein like)
- RTL8C (retrotransposon Gag like 8C)
- PLD6 (phospholipase D family member 6)
- TRAF5 (TNF receptor associated factor 5)
- MANEA (mannosidase endo-alpha)
- MAP2 (microtubule associated protein 2)
- YBX3 (Y-box binding protein 3)
- HIVEP2 (HIVEP zinc finger 2)
- JARID2 (jumonji and AT-rich interaction domain containing 2)
- ZIC2 (Zic family zinc finger 2)
- COX16 (cytochrome c oxidase assembly factor COX16)
- KLF4 (KLF transcription factor 4)
- CSGALNACT2 (chondroitin sulfate N-acetylgalactosaminyltransferase 2)
- CYP24A1 (cytochrome P450 family 24 subfamily A member 1)
- ABCC5 (ATP binding cassette subfamily C member 5)
- CYP2U1 (cytochrome P450 family 2 subfamily U member 1)
- PRMT2 (protein arginine methyltransferase 2)
- TMEM160 (transmembrane protein 160)
- KSR1 (kinase suppressor of ras 1)
- DCLRE1C (DNA cross-link repair 1C)
- RNF5 (ring finger protein 5)
- NHSL1 (NHS like 1)
- FAM241B (family with sequence similarity 241 member B)
- PRELID1 (PRELI domain containing 1)
- SESN1 (sestrin 1)
- SYDE1 (synapse defective Rho GTPase activating protein 1)
- CES3 (carboxylesterase 3)
- EIF2AK3 (eukaryotic translation initiation factor 2 alpha kinase 3)
- DMWD (DM1 locus, WD repeat containing)
- ACTBL2 (actin beta like 2)
- PTP4A2 (protein tyrosine phosphatase 4A2)
- PIP (prolactin induced protein)
- RASSF7 (Ras association domain family member 7)
- PLPP3 (phospholipid phosphatase 3)
- RGL2 (ral guanine nucleotide dissociation stimulator like 2)
- TRIM23 (tripartite motif containing 23)
- GREB1 (growth regulating estrogen receptor binding 1)
- HINFP (histone H4 transcription factor)
- LMF1 (lipase maturation factor 1)
- TGFBR3 (transforming growth factor beta receptor 3)
- AEN (apoptosis enhancing nuclease)
- FRMPD3 (FERM and PDZ domain containing 3)
- DDX60L (DExD/H-box 60 like)
- PPP2R2D (protein phosphatase 2 regulatory subunit Bdelta)
- MARCKSL1 (MARCKS like 1)
- TEX9 (testis expressed 9)
- MKRN1 (makorin ring finger protein 1)
- PHACTR4 (phosphatase and actin regulator 4)
- TNS1 (tensin 1)
- VSIG10 (V-set and immunoglobulin domain containing 10)
- PDE7A (phosphodiesterase 7A)
- ZNF516 (zinc finger protein 516)
- BHMT (betaine--homocysteine S-methyltransferase)
- GRAMD2B (GRAM domain containing 2B)
- SGSH (N-sulfoglucosamine sulfohydrolase)
- TMEM67 (transmembrane protein 67)
- NFE2L3 (NFE2 like bZIP transcription factor 3)
- TM2D3 (TM2 domain containing 3)
- ZNF451 (zinc finger protein 451)
- XBP1 (X-box binding protein 1)
- EPHA5 (EPH receptor A5)
- IFT54 (intraflagellar transport 54)
- LIN7A (lin-7 cell polarity scaffold A)
- CAPN6 (calpain 6)
- ALDH3B1 (aldehyde dehydrogenase 3 family member B1)
- BET1L (Bet1 golgi vesicular membrane trafficking protein like)
- PRMT6 (protein arginine methyltransferase 6)
- SERPINB8 (serpin family B member 8)
- ROS1 (ROS proto-oncogene 1, receptor tyrosine kinase)
- RUBCN (rubicon autophagy regulator)
- TNFRSF21 (TNF receptor superfamily member 21)
- MGST3 (microsomal glutathione S-transferase 3)
- ADM (adrenomedullin)
- ZNF236 (zinc finger protein 236)
- ICAM5 (intercellular adhesion molecule 5)
- PTK6 (protein tyrosine kinase 6)
- MT2A (metallothionein 2A)
- ZNF275 (zinc finger protein 275)
- IQCE (IQ motif containing E)
- ABCA7 (ATP binding cassette subfamily A member 7)
- FGB (fibrinogen beta chain)
